Gene list: thioperamide-4675
Species: Homo sapiens
Database: Harmonizome dataset CMAP Signatures of Differentially Expressed Genes for Small Molecules
Set type: small molecule perturbation
Association: gene-small molecule associations by differential expression of gene following small molecule perturbation
Measurement: gene expression by microarray

Increased expression (98):
- SEMA3F (semaphorin 3F)
- GGA2 (golgi associated, gamma adaptin ear containing, ARF binding protein 2)
- TFPI (tissue factor pathway inhibitor)
- INSR (insulin receptor)
- RIN3 (Ras and Rab interactor 3)
- NUP54 (nucleoporin 54)
- STX7 (syntaxin 7)
- RPL23AP32 (ribosomal protein L23a pseudogene 32)
- KCNJ5 (potassium inwardly rectifying channel subfamily J member 5)
- PPP1R37 (protein phosphatase 1 regulatory subunit 37)
- TGFA (transforming growth factor alpha)
- CDC42 (cell division cycle 42)
- COL4A6 (collagen type IV alpha 6 chain)
- SYMPK (symplekin scaffold protein)
- CMAHP (cytidine monophospho-N-acetylneuraminic acid hydroxylase, pseudogene)
- ARAP1 (ArfGAP with RhoGAP domain, ankyrin repeat and PH domain 1)
- NOL4 (nucleolar protein 4)
- AAGAB (alpha and gamma adaptin binding protein)
- SOS2 (SOS Ras/Rho guanine nucleotide exchange factor 2)
- ESRRG (estrogen related receptor gamma)
- BACH1 (BTB domain and CNC homolog 1)
- RHO (rhodopsin)
- ZHX3 (zinc fingers and homeoboxes 3)
- STAT2 (signal transducer and activator of transcription 2)
- P2RY13 (purinergic receptor P2Y13)
- CADM4 (cell adhesion molecule 4)
- GAS7 (growth arrest specific 7)
- DBNDD1 (dysbindin domain containing 1)
- CSF1R (colony stimulating factor 1 receptor)
- INPP4A (inositol polyphosphate-4-phosphatase type I A)
- CDK19 (cyclin dependent kinase 19)
- ONECUT2 (one cut homeobox 2)
- APBB1 (amyloid beta precursor protein binding family B member 1)
- KIAA0040 (KIAA0040)
- PIK3IP1 (phosphoinositide-3-kinase interacting protein 1)
- FAXDC2 (fatty acid hydroxylase domain containing 2)
- GOSR2 (golgi SNAP receptor complex member 2)
- DSC1 (desmocollin 1)
- HTR7 (5-hydroxytryptamine receptor 7)
- RALGPS2 (Ral GEF with PH domain and SH3 binding motif 2)
- CCL27 (C-C motif chemokine ligand 27)
- GMPR (guanosine monophosphate reductase)
- ZNF24 (zinc finger protein 24)
- AKAP8L (A-kinase anchoring protein 8 like)
- TUBB1 (tubulin beta 1 class VI)
- TTLL4 (tubulin tyrosine ligase like 4)
- PPIL2 (peptidylprolyl isomerase like 2)
- RUNDC3A (RUN domain containing 3A)
- PLXNB3 (plexin B3)
- CADM3 (cell adhesion molecule 3)
- PCDH11Y (protocadherin 11 Y-linked)
- RAB31 (RAB31, member RAS oncogene family)
- TTN (titin)
- PHLDB1 (pleckstrin homology like domain family B member 1)
- CACNG1 (calcium voltage-gated channel auxiliary subunit gamma 1)
- XYLB (xylulokinase)
- ALOX5 (arachidonate 5-lipoxygenase)
- DGKA (diacylglycerol kinase alpha)
- TM4SF5 (transmembrane 4 L six family member 5)
- ADGRB2 (adhesion G protein-coupled receptor B2)
- INO80D (INO80 complex subunit D)
- NIPAL2 (NIPA like domain containing 2)
- FRS3 (fibroblast growth factor receptor substrate 3)
- ADAM12 (ADAM metallopeptidase domain 12)
- MILR1 (mast cell immunoglobulin like receptor 1)
- TBL2 (transducin beta like 2)
- GADD45G (growth arrest and DNA damage inducible gamma)
- NR5A2 (nuclear receptor subfamily 5 group A member 2)
- GJA4 (gap junction protein alpha 4)
- CAMKK2 (calcium/calmodulin dependent protein kinase kinase 2)
- KCNJ4 (potassium inwardly rectifying channel subfamily J member 4)
- PNMA8A (PNMA family member 8A)
- MAP3K13 (mitogen-activated protein kinase kinase kinase 13)
- MEGF6 (multiple EGF like domains 6)
- ZNF484 (zinc finger protein 484)
- ASPHD1 (aspartate beta-hydroxylase domain containing 1)
- NFRKB (nuclear factor related to kappaB binding protein)
- H6PD (hexose-6-phosphate dehydrogenase/glucose 1-dehydrogenase)
- IQCC (IQ motif containing C)
- FZR1 (fizzy and cell division cycle 20 related 1)
- NPY6RP (neuropeptide Y receptor Y6, pseudogene)
- STAT6 (signal transducer and activator of transcription 6)
- PBX1 (PBX homeobox 1)
- BACH2 (BACH transcriptional regulator 2)
- TBCD (tubulin folding cofactor D)
- LRRFIP1 (LRR binding FLII interacting protein 1)
- PRDM14 (PR/SET domain 14)
- TRIM29 (tripartite motif containing 29)
- DPYSL4 (dihydropyrimidinase like 4)
- TMPRSS4 (transmembrane serine protease 4)
- BTG2 (BTG anti-proliferation factor 2)
- CXCR4 (C-X-C motif chemokine receptor 4)
- SLC12A5 (solute carrier family 12 member 5)
- ZXDB (zinc finger X-linked duplicated B)
- PATZ1 (POZ/BTB and AT hook containing zinc finger 1)
- IL6 (interleukin 6)
- TUBA3C (tubulin alpha 3c)
- DRP2 (dystrophin related protein 2)

Decreased expression (99):
A4GALT, ADAM2, AGT, BATF3, CD101, CD68, CELA2A, CFAP45, CISH, CLDN1, CLDN15, CMKLR2, CNNM1, CRISP2, CRLF1, CRYGC, CYP2J2, CYSLTR1, DGCR11, DMTN, DUSP8, EFNA3, EN2, EPYC, FAM110B,
FRMPD1, GID4, GPNMB, GSTCD, H1-4, H4C3, HAMP, HIRA, IFI6, IGFBP1, IL32, IRF2BP1, KCNA5, KPTN, LMO7, LMTK1, LNPEP, LRRK1, LY6D, MAGEF1, MAP3K7CL, MBL1P, MPP3, MRM1, MRNIP,
MRPL52, MYOZ1, NEUROD1, NOL12, NYNRIN, OCA2, OLFM4, OR1G1, OSR2, PACS1, PDE12, PITPNM1, POM121, PPP4R3B, PRKG2, PRM2, RAB3IL1, REM1, RFPL1S, RGS17, RNF126P1, RNPEPL1, SCN1B, SCN9A, SHROOM2,
SIRAL2, SPATA1, SPINK1, STAG3, STAG3L4, SYNGR3, TCEAL2, TGFBI, TGFBRAP1, TIGD6, TIMM50, TM6SF1, TMEM212, TRIM25, TRPV6, TSNAXIP1, TTF2, TTLL1, ZNF141, ZNF205, ZNF219, ZNF41, ZNF442, ZNF480
